Organism: Homo sapiens
Source: Enrichr library LINCS L1000 Chem Pert
Set type: genes differentially expressed after treatment with a drug or compound
Resource: https://clue.io/

Up-regulated or higher (20):
ADH5, AP3S2, CAPRIN1, CCL25, CEP85, CYP2E1, CYP2W1, DTL, EI24, GNL3L, GREM2, GRID2, GYS1, HNRNPH2, INVS, LDLRAP1, MVB12B, PTK2B, RNF34, STK10

Down-regulated or lower (15):
ACOX3, CCNC, CDC14B, CHML, COX7C, CPA2, DYNC1LI1, ENOPH1, EXT1, ITGB3BP, PPID, PTPN13, RNF19A, RREB1, ZFAND5

Set: CPC005 MCF7 24H-salubrinal-10.0
